Organism: Mus musculus (genes given as human orthologs)
Source: Harmonizome dataset RummaGEO Gene Perturbation Signatures
Set type: gene perturbation
Association: gene-gene perturbation associations by differential expression of genes across RNA-seq samples from NCBI GEO
Measurement: gene expression by RNA-seq

Increased expression (40):
ABCG2, ADAMTSL1, ALOX15B, AMIGO1, AMOTL2, APBB1, APLP2, ARNT2, ASPHD2, CD109, CDC14B, CDC42BPA, CTSF, DNAH2, ELMOD1, EPHA3, FAM171A1, GKAP1, GNG5, GRIN2C, KIAA1217, LOC728392, OLFM1, PHKA1, PKP2,
PLAG1, PLEKHH2, PRKRA, RIMS3, SCG2, SCMH1, SEPTIN10, SLC38A4, SLURP1, SMARCA1, TRPC1, TSPAN17, TTLL7, USP43, ZSWIM5

Decreased expression (16):
CBLL1, ARL5B, RASL11B, ARHGAP42, ARHGEF12, CR2, TSHZ1, SSTR3, GPR82, RSRP1, ADGRG3, SBSPON, SACS, INHBE, CPT1A, HHIPL2

Gene set: GSE92548_1_v_0_ezh2_mouse
wt background strain c57bl/6 wild type cell surface markers thymic natural killer cells vs ezh2 ko background strain c57bl/6 knock cell surface markers thymic natural killer cells (RummaGEO, )
Study: GSE92548
Link: https://rummageo.com/term-search?q=GSE92548
